MCF7 BMS-754807 10NM 24H
Homo sapiens, Enrichr library Sciplex Drug Perturbation Signatures 2025

Set type: genes differentially expressed after treatment with a drug or compound
Resource: https://jaspar.elixir.no/

Up-regulated or higher (496):
ZNF654, PTPN21, HYCC2, RPL18, EEFSEC, XPO5, PKN2, RPL19, TBC1D9, PRKRIP1, SLC6A14, TM9SF2, GRN, ELF2, NT5DC1, TBX2, H2BC5, UBL4A, BTN3A3, MALRD1, TJP1, SEC31A, SPIDR, EIF3A, MTREX,
CELSR1, H3C4, COPS9, CENATAC, QKI, PKN1, TPRN, DDX50, KRT8, TADA3, CDC27, MYO9A, MICU2, MPRIP, EFL1, TACC1, STAP2, ZNF706, PTK2, PTPRE, AFAP1, ZHX3, HM13, INSR, ZNRF1,
CSGALNACT2, PTPRK, SIAH2, C2CD5, HECW2, WDR48, RRAS2, RPL29, NPAS3, RPS17, ERBB3, MAN1A1, CAND1, RNF115, STOM, KAT7, TEC, KANSL1, SP2, TAOK1, TEAD1, TANC2, PLOD2, CIRSR, GPR137C,
ARRB1, KIF16B, HACD3, KRT18, RNF19A, ZNF652, TINCR, DOCK8, TEX14, INTS1, DEAF1, PI4KA, USP34, TUBA1C, RILPL1, ERGIC1, LASP1, RIOK3, EVI5, MDN1, TXNDC16, STARD10, KIAA1191, RILPL2, OGDH,
PSD3, PCNX2, ZFP64, ARID2, TMED8, ATP6V0A1, TGFB2, BCAS1, DAND5, UGDH, GPRC5A, IGSF1, GTF2I, RNF41, UACA, LTAP1, P4HB, SASH1, SPOP, KDM4B, GIPC1, NEDD9, TASOR, FOXO3, SVIL,
RAD9A, CST3, NDUFB7, EEF1A2, DCTN1, PAFAH1B2, EFCAB14, DCDC2, CCDC125, MAN2B1, RPL12, BCAS3, PTPN9, BCL2L1, GRB2, SETD3, ARHGAP5, EPRS1, RPL7A, PDZRN3, IGFBP4, CD63, ANKRD17, ARL15, LTBP1,
LDLRAD4, GNA14, PLEC, GREB1L, NHS, MED23, SMAD3, LSG1, STARD13, SLC39A11, DPF2, CMYA5, PSMA5, IP6K2, KIF21A, SLC38A1, ZBTB11, MBOAT1, DMWD, KIAA1549, CTNNA1, VAV3, CERS2, SGCG, INPP5K,
RPS21, DOP1B, TBC1D8, MYL12B, ATP6V1G1, SH3D19, GLCCI1, UBE2H, PROC, CUX1, NRCAM, REV3L, SH3BGRL, SEL1L, RPS28, TMTC2, MAP2K4, NR3C1, SMG5, DNAJC22, SURF4, SCUBE2, MYO15B, TNRC6C, NECTIN2,
NAALADL2, RPS11, BRWD1, PDE7A, CREBRF, CTNND1, ABHD12, HLA-E, SLC11A2, RNF13, HNRNPU, FOSL2, LDLRAD3, ANK3, TGOLN2, TRRAP, ATXN2, PRXL2A, ITGB5, XRCC5, IGFBP5, PARD6B, LRP5, HERC4, BATF,
ACBD6, CNOT6L, CLASP2, GNS, USP40, RBMX, UNK, FTH1, TRAPPC9, ITGAV, RAB11FIP3, CNNM4, TRIO, DMGDH, SNED1, EDC3, PHLDA3, SPATS2, CNKSR3, NCOA6, NPNT, BCAP31, CTPS2, UBL3, NRP1,
KYNU, SPTSSB, ERCC6L2, PCYOX1, GLG1, TRPC4AP, MPZ, CTTNBP2NL, IQGAP1, NQO1, PSD4, PBX1, CD24, ATP5F1A, EIF1, SNX29, GPX4, SQLE, GSTM3, USP12, ZNF217, FHIP2A, HNRNPA3, SMYD2, MXD4,
RPS3, LPGAT1, LY6E, KDM5A, DTNA, MYO1D, PGR, CACYBP, TMPRSS4, SESTD1, CCSER1, RPS15, ATG7, MRPS5, DOCK5, ZDHHC17, RPS6KB1, LARGE1, CCAR1, PRKG1, PSMB5, RPLP1, STK38, EPS15, ADD1,
PSMD4, NCKAP5, PNN, ZCCHC14, PPM1E, LMAN2, VKORC1L1, ATP9A, RPL32, SMCHD1, MAP3K20, HOMER2, TACSTD2, HSD17B4, STT3B, MYH14, PLXNB2, OS9, TLE5, SPINT1, BRAF, DNMBP, TMEM165, PTPN14, PJA2,
COL5A1, KLHL24, PRPF6, HIP1, GALNT11, ASPM, ZNF394, CORO1C, AKAP10, STRBP, SLC12A2, RERE, APP, DIP2A, RAB31, EP300, MFSD11, ITPK1, CDYL2, UBR5, SMYD3, CAP1, STXBP5, CERT1, CTCF,
RPL5, PATJ, CDK6, PABPC1, SLC35D4, PDE8A, CAB39, AMOTL2, PARK7, GAPVD1, DAAM1, PLEKHA7, IRF2BPL, GPC6, MYO1B, FOXN3, NR6A1, AHCYL2, MSMB, UBE4A, PSMD1, TCF12, ECI1, TTC3, PPM1D,
HEATR5B, UBE2R2, MYOF, STRN3, FBXO28, RPLP0, FAF2, KTN1, WWC2, LLGL2, FLNB, SPAG9, SOS1, EEIG1, ADAM15, USP32, CEP104, USP54, CYRIB, TM9SF3, OSBPL2, SBF2, EXOC6B, POLG2, SSH2,
XRN1, TMEM65, POLR2L, SAMD1, SEZ6L2, ABHD2, RBL2, ANKRD46, ELF4, ZNF496, RABEP1, GPBP1L1, RPS5, ABCC1, RAB3GAP1, TRIP12, NUMB, FIRRM, TSPAN15, RCAN2, TOP2A, UBE3A, CHSY1, FTSJ3, BCAS4,
NARS2, ATG2B, RPL21, CDC42BPB, RHPN2, MZF1, SFTPA2, RALGPS2, KCTD20, WWP1, LRIG1, MMAB, ARID4A, PARD3B, RPS4X, SPTBN1, BCL2, STC2, CRIM1, SYTL2, IRX2, RUNX1, SETD2, AKAP11, H2AC6,
PPHLN1, KSR1, FIGN, CLSTN1, ATP13A3, YEATS2, PACS1, NRDC, INPP4B, ERC1, CTSB, SMU1, BRD3, TAOK3, ALCAM, EPHA4, ULK1, SH3GL1, PAWR, SBNO1, CFDP1, TP53, ADARB1, PTPRG, AVL9,
ARHGAP12, SEMA4B, FBXO42, ANXA2, GOLGA3, ADCY9, RPS27L, NELFCD, EIF4G3, NXNL2, NSMCE2, FBXL20, MB21D2, TNRC6A, DTWD2, HDAC2, SMIM14, RBPJ, SLC2A10, SMARCA5, PCMTD1

Down-regulated or lower (497):
ABCA12, ABI2, ACACA, ACTN1, ACTN4, ADAR, ADGRV1, ADNP, AGO2, AGO3, AGR2, AK1, AMZ1, ANKRD11, ANP32B, AP3B1, APRT, AREG, ARID1A, ARID4B, ARPC2, ASAP1, ASCC3, ATAD2, ATF7IP2,
ATP11B, ATP1A4, ATP5F1B, ATRNL1, ATXN1, ATXN7, ATXN7L1, BAZ1A, BAZ2A, BBX, BFAR, BIRC6, BMP7, BPTF, BRCA2, BRI3BP, BRIP1, BTAF1, BZW2, CA4, CABIN1, CADM1, CADPS2, CALR, CASK,
CATSPER2, CCNI, CD81, CDK17, CDK19, CDYL, CENPP, CHCHD2, CHD1, CHD1L, CHD7, CHD9, CHLSN, CLTC, CMSS1, COASY, COG5, COX4I1, COX8A, CPA6, CPNE3, CREB1, CSDE1, CSE1L, CSNK1A1,
CSTPP1, CTSD, CUL3, CXXC5, CYB5B, DAD1, DCAF1, DDAH1, DDX17, DEK, DHX15, DIAPH2, DLC1, DLG1, DLG5, DLGAP5, DNAJB14, DNMT1, DPP8, DPY19L4, DSCAM, DSTN, DTD1, DYNC1H1, DYNLL2,
DYRK1A, E2F3, EEIG2, EHBP1, EIF2AK2, EIF2S1, EIF3E, EIF4G1, EIF4G2, ELP2, EMC3, EMCN, EMP2, ENAH, ENO1, ENSA, EP400, EPB41L5, EPHA6, ERBB4, ERGIC3, ESRP1, EVL, EXT1, FAF1,
FAM120B, FANCA, FANCC, FASN, FBXO11, FBXW7, FGF12, FLOT1, FUT8, GAPDH, GART, GFOD1, GFRA1, GLE1, GLYR1, GMPS, GNAS, GNGT1, GPCPD1, GPD2, GPHN, GREB1, GRHL2, GTF3C2, GYS1,
H2AZ2, H3-3B, H4C3, HDLBP, HEATR6, HERC1, HIF1A, HIPK2, HNRNPA2B1, HNRNPF, HNRNPR, HNRNPUL1, HOOK2, HP1BP3, HPCAL1, HSF1, HSH2D, HSP90B1, HSPA4, HSPB1, HSPD1, IARS1, IDI1, IFI27, IFI6,
IFITM3, IGF1R, IL17RA, IMMP2L, INSIG1, ISG15, ITPRID2, JARID2, KAT6B, KCMF1, KCNK6, KIAA1958, KIF5B, KMT2A, KMT2C, KNTC1, KPNB1, KSR2, L2HGDH, LARP1, LDHA, LDLR, LGALS3BP, LMBR1, LMNA,
LNPEP, LOC112694756, LONRF2, LPCAT1, LPP, LRBA, LRIF1, LRP1B, LRPAP1, LRRFIP1, LSR, MACROD1, MAP3K13, MAP3K7, MAP4, MAPK1IP1L, MAPK6, MAPKAPK2, MAPT, MARCHF6, MARCHF7, MBD5, MECP2, MED13L, MED27,
MEF2A, METAP2, METTL2A, MKLN1, MLXIP, MMP16, MON2, MORF4L2, MPG, MPHOSPH10, MREG, MRPL13, MRPS11, MTA3, MTDH, MTHFD1L, MTPN, MTSS1, MYADM, MYBL2, MYH9, MYO10, MYO16, NACA, NCAPD2,
NCAPG2, NCOA2, NCOA3, NDUFAF6, NDUFS1, NECAB1, NEMF, NFX1, NHSL1, NIPBL, NIPSNAP1, NME1, NOL7, NONO, NOP58, NOS1AP, NOTCH2, NR2F2, NRBP1, NRF1, NSD2, NUCKS1, NUP160, NUP205, NVL,
ODF2, OLA1, OSGIN2, PACSIN2, PAFAH1B1, PARP14, PCDH7, PCDHB16, PCMT1, PCNX4, PDS5B, PDXDC1, PFN1, PHF14, PHTF2, PICALM, PIEZO1, PIK3C2A, PIK3R1, PITPNA, PKM, PKP4, PLCB4, PLEKHF2, PMEPA1,
PMP22, POLE2, POLK, POLR2A, POTEF, PPCDC, PPIB, PPM1H, PPP1CA, PPP2R2D, PRC1, PRKAR2A, PRKD2, PRKDC, PROSER2, PRR11, PRRC2B, PRRC2C, PSEN1, PSMD12, PSMD6, PSME1, PTBP3, PTGES2, PTRH2,
PUM2, QSER1, R3HDM1, RAB10, RAB3GAP2, RAB40C, RAB5A, RAB6A, RABGAP1L, RAD51B, RALY, RANBP17, RAP1B, RAPGEF1, RBBP8, RBM15, RBM25, RBM39, RBM4, RCOR1, RDX, RERG, RFX7, RHOBTB3, RIMS2,
RNF216, RNGTT, ROBO1, RPL31, RPL37, RPL4, RPL8, RPN1, RPRD2, RPS12, RPS6, RPS6KA5, RPSA, RPTOR, RTN3, RTN4, RTN4RL1, RUFY1, RUNX2, RYBP, SACK1B, SAE1, SCAMP2, SCD, SCFD1,
SDK1, SEMA3C, SENP5, SEPTIN6, SERINC3, SERPINH1, SIK3, SINHCAF, SIPA1L1, SIPA1L3, SKIC3, SLC25A13, SLC25A26, SLC39A6, SLC43A2, SLC9A2, SLC9A8, SMC4, SMC5, SMG1, SND1, SNTB2, SNX24, SPOPL, SPTAN1,
SREBF1, SRPK2, SRSF10, SRSF4, ST3GAL3, ST8SIA4, STAT1, STIL, STMN1, STX16, STYX, SUCO, SULF2, SUPT20H, SYAP1, SYNCRIP, SYNE2, TAF1, TAF4, TAPBP, TBC1D17, TBCD, TBL1X, TBL1XR1, TCF25,
TEX10, TEX2, TFDP2, TFF1, TFRC, THSD4, TIMP3, TJP2, TLE1, TMED10, TMEM120B, TMEM164, TMEM178B, TMOD3, TMSB10, TMSB4X, TMX1, TNRC18, TOMM70, TOPBP1, TPD52, TPI1, TPM1, TPM3, TPM4,
TPR, TRERF1, TRIM33, TRIM37, TRIM56, TRIP11, TRPM7, TRPS1, TSC22D1, TTC19, TTC27, TTC8, TUBA1B, TUBB, UBB, UBE2E2, UBE2G1, UBE2Z, ULK4, URB1, USP8, VAPB, VCL, VCP, VEZT,
VMP1, VPS53, VTI1A, WDHD1, WEE1, XPO1, XPO6, XRCC3, YWHAE, YWHAZ, ZC3H13, ZC3H8, ZC3HAV1, ZDHHC14, ZFP36L1, ZMYM2, ZNF106, ZNF609, ZNF638, ZNF721, ZNF75D, ZSWIM5
